Organism: Homo sapiens
Source: Harmonizome dataset LINCS L1000 CMAP Signatures of Differentially Expressed Genes for Small Molecules
Set type: small molecule perturbation
Association: gene-small molecule associations by differential expression of gene following small molecule perturbation
Measurement: gene expression by L1000 assay

Increased expression (30):
1060P11.3, AHNAK2, AKAP12, BCHE, BCL6, CD36, CDKN1A, CREG1, CSTA, GAGE3, GDF15, GFOD1, H1-2, H2AC6, H2BC12, H2BC12L, H2BC5, H2BC6, H2BC7, HAL, HEXIM1, MAGEA12, MAGEA3, MAGEA6, REG1A,
RPS27L, SERPINB2, SSX1, STIMATE, TMT1A

Decreased expression (47):
ITGB1BP1, EFHD1, ADD3, GSTM3, UCP2, CEP15, SEZ6L2, SSBP2, COL5A1, PLAC8, DBN1, CYP1B1, SDC1, CCN2, PCSK1N, PROM1, MX1, TNFSF10, OXTR, KDELR3, MLLT3, ALCAM, CD24, CLIC3, FGFR3,
MT1E, NEDD9, VAMP8, IGKC, MGLL, XYLT1, NTRK2, CAPG, RTN2, MMP7, SLC2A5, IGL, SCGB1A1, CDH11, SMAD7, DEPTOR, WIPI1, KRT19, MME, VCAM1, FHOD3, SLC2A10

Gene list: BRD-K14109347_LY2603618_HA1E_24_h_1.11_um
